# MGS538 Human mixed muscles polyomyositis v normal GSE39454

Organism: Homo sapiens
Source: Enrichr library SysMyo Muscle Gene Sets
Set type: genes differentially expressed in disease samples or models against controls
Resource: http://sys-myo.rhcloud.com/

Down-regulated or lower (214):
HNRNPF, NRF1, CCT6A, CTSLP8, TARS3, RP11-553L6.5, PEBP1, RBM41, FILIP1, PHF10, HDGF, RP11-164P12.5, ZBTB16, TUSC2, NAF1, RSAD1, SNW1, EIF3F, MRPS25, EHMT1, IBTK, RBM17, DDX1, FZD5, SART1,
KPNA4, ESF1, CEP350, ECI1, TPM2, SKIL, CEBPZ, SFPQ, HIVEP2, DLGAP4, ZNF398, EXOC8, ACVR2B, ZBTB44, CWC22, USP47, BRAP, SLC3A2, HARS2, EEF1D, YY1AP1, ZNF628, HES1, CNOT4, SRSF4,
HIC2, NACC2, TSC22D2, RSRC2, UBXN1, MED25, KLHL20, GKAP1, PAXIP1, KIN, ANKRD12, GTF2H5, RABEP1, BRCC3, KATNA1, KDM2A, ZBTB17, AC110615.1, TAF4, AFG3L2, RPL37, JSRP1, CHMP3, TXNL1, GTPBP4,
ZBTB2, TRMT6, NR2C2, KMT2E, ZNF143, HNRNPD, FKBP5, TFEB, EEF2K, COA7, SCAF8, RP11-283I3.6, SPRTN, ANKLE2, MAP2K7, CWC27, BRD7, TEAD3, TSR1, NSUN2, GMPR, PROSER1, DNAJC21, MRPS9, D2HGDH,
CSPP1, EML1, FBRSL1, ZSCAN29, VEZF1, CRK, KLF10, YEATS4, SIX2, REXO4, ST13, SAFB, SP1, GPKOW, UBAC1, PRRC2C, TPR, MPHOSPH10, SENP6, CHAMP1, RDH14, RANBP2, CC2D1A, MORC2, BARD1,
IGF1R, MACROD1, CASC3, DDX51, DNTTIP2, KLHL23, TMF1, WDR53, LSM3, NOP53, KLHL8, BICD2, NELFA, CEP63, CBLL1, BRPF1, RXRA, AHCTF1, USP24, H3-3B, PBRM1, KTN1, EIF3A, TOP2B, DSTYK,
GPBP1, VCPKMT, EAF1, CTPS1, TRIP12, KEAP1, BRD1, ZNF197, USP7, SIRT1, KMT2C, C19orf18, ATP5PF, NSRP1, LSM14A, XPA, CABLES2, SOCS7, ZC3H8, ZBED8L, QNG1, KIAA0319L, AIFM1, PPP1R14A, GNL2,
NEMF, DOHH, CTB-12A17.3, ASB1, SLK, UBBP1, KLHL15, LRRC2, BMS1, MOCS1, MIOS, RUNDC1, RPL5, EPB41L4A-AS1, TOPORS, EIF5B, NOM1, MRM2, RRN3, TCF15, CRIPAK, SSB, MAGOH, LEMD3, MID1IP1,
SRL, PPP1R15B, UBE3A, ICE1, FBRS, NGLY1, KAT6A, FOXO4, P2RY2, ARL8A, ZNF12, DVL1, CNKSR1, RP11-352M15.2

Study: GSE39454
